Gene set: CPC004 VCAP 24H-bibx 1382 dihydrochloride-10.0
Species: Homo sapiens
Database: Enrichr library LINCS L1000 Chem Pert
Set type: genes differentially expressed after treatment with a drug or compound
Resource: https://clue.io/

Up-regulated or higher (26):
CACYBP, CHMP2B, GNB5, CLPX, ADH5, APMAP, BEX4, ARHGAP28, NOTCH1, CA12, MSH6, EP400, GMNN, BATF, SPP1, CIZ1, BAX, NAXD, ANXA9, CDS2, CBFA2T2, ING1, HRH4, CHRDL1, PLEKHM1,
CLTA

Down-regulated or lower (14):
- DEFB1 (defensin beta 1)
- PODNL1 (podocan like 1)
- PLXNB2 (plexin B2)
- ESR1 (estrogen receptor 1)
- IPO9 (importin 9)
- LYRM1 (LYR motif containing 1)
- PRDM4 (PR/SET domain 4)
- HNRNPH2 (heterogeneous nuclear ribonucleoprotein H2)
- NR4A2 (nuclear receptor subfamily 4 group A member 2)
- PRDM2 (PR/SET domain 2)
- DEGS1 (delta 4-desaturase, sphingolipid 1)
- CACFD1 (calcium channel flower domain containing 1)
- ZNF10 (zinc finger protein 10)
- ZC2HC1C (zinc finger C2HC-type containing 1C)
